Organism: Mus musculus
Source: Enrichr library RNAseq Automatic GEO Signatures Mouse
Set type: genes differentially expressed between conditions of a GEO RNA-seq study

Up-regulated or higher (250):
Galnt6, Il18r1, Sh3bgrl3, Nudt17, Il27ra, Ptpn6, Limd2, Traf1, Degs2, Gm13237, Cd40, Cd8a, Map4k2, Trim59, Carmil2, Birc3, Clcf1, Ms4a4c, Dusp2, Ly6d, Tbxa2r, Slc38a1, Marcksl1, Evl, Gimap8,
Klhl6, Sigirr, Trim7, Vars1, Fam78a, Icosl, Myo1g, Itgal, Cd2, Bend5, Rps15a-ps7, Igflr1, Slc2a4rg-ps, Dtx1, Fmnl1, Fcer2a, Slc17a9, Rpl27-ps3, Tmc8, Hvcn1, Glycam1, Tspan32, B4galnt1, Ralgps2, H2-Oa,
Fxyd5, Ighd, Carns1, Lef1, Dok3, Rasal1, Ell3, Foxp3, Rinl, Gvin4, Rhoh, Prg3, B3gnt5, Il7r, Zmynd15, Epsti1, Tcf7, H2-Ob, Rpgrip1, Bcl2a1a, Lta, Gimap4, Cd3e, Pax5, Cnn2,
Clu, Cep85, AC109138.1, Pced1b, Scart2, Ptprcap, Itgb7, Lat2, Rpsa-ps10, Gm10275, Serpinb1a, Nxpe3, Ripor2, Vpreb3, Adgrg5, Gramd1a, Gimap9, Ier5, Cd247, Slamf6, Def6, Arhgap27, Ifi213, Fcmr, Cd19,
Chst4, Fam3d, Trim30b, Evi2b, Nfkbie, Lck, Fam169b, Xlr4a, Unc13d, Rasal3, Lpcat4, Arhgap25, Kif21b, Abca7, Tagap, Cd22, Il21r, Tmsb10, Gimap6, Cyfip2, Trbc1, Trbc2, Spint2, Cd72, Septin1,
Ffar1, Acap1, Gpr174, H2-DMb2, Sidt1, Ltb, Bank1, Tlr1, Niban3, Klk8, Lax1, Ccl19-ps4, Mapk11, Gm14586, Miga1, Tnfrsf13c, Trac, Ctsw, Ifi209, Gpr132, Cd3d, Hap1, Cd8b1, Arhgef1, Pglyrp1,
Kcnn4, Cd3g, Nsg2, Haao, Rasgrp1, Gimap3, Ezr, Prkcb, Dennd1c, Rubcnl, Rpl27, Il4i1, Fcho1, Rpl10-ps3, A630001G21Rik, Cacnb3, Podnl1, Mical1, Rac2, Tnfrsf13b, Sell, Ccl21d, Ccr7, Tnf, P2ry10,
Ms4a4b, Cd27, Ccl19, Nemp2, Ikbke, Dcaf15, Stap1, Jakmip1, Shisa5, Cd79a, Scml4, Arhgap4, Sipa1, Grm6, Apol7c, Btla, Tmc6, Tmem108, Atp2a3, Lat, Spib, Map4k1, Gbp8, Atg16l2, Card11,
Fcrl1, Nlrc3, Cd4, Ccl21a, Nxpe2, Pik3cd, Hip1r, Apol7e, Gpsm3, Traf3ip3, Ap1s3, Rcsd1, Thy1, Coro1a, Tspan10, Cd83, Ripk3, Pkp3, Rapgef4, Plcb2, Cytip, Ccl5, Traf5, Ikzf1, Stat4,
Tespa1, Ptprc, Arl4c, Orai2, Blk, Cd52, Nup210, Irf8, Faah, Apobec3, Gimap1, Tbc1d10c, Il2rg, Psd4, Cd53, Irag2, Cd79b, Chst3, Srpk3, Abi3, Sap25, Ccdc88b, Dgka, Cr2, Zap70

Down-regulated or lower (250):
Ptprb Vasn Aph1b Cntln Hipk2 Abcc9 Mest Sbf2 Apcdd1 Cpeb1 Inhbb Fbl-ps2 Adamts1 Prelp Ccdc9b Tcaf1 Fbxo45 Tjp1 Podn Lix1l Dse Heyl Eeig2 Enpp3 Abat
Npr3 Slc22a3 Slc16a7 Ptprg Fam20c Emp1 Tshr Bhlhe41 Cachd1 Shroom4 Vcl Antxr2 Spaca6 Dip2c Lhfpl2 Nav3 Mtss2 Pde1a Stard13 Hipk3 Unc13b Kirrel1 Clmp Prrg3 Eepd1
Gstt3 Syp Filip1 Dock7 Tmtc3 Sncg Gm2223 Adgrg2 Phactr2 Hlf Fam124a Slit3 Kcnq4 Arhgap5 Boc Cc2d2a Tmod2 Serpine1 Coro6 Tef Lrig3 Pdzd2 Aox1 Arhgap23 Plxdc2
Itih5 Crtac1 Per1 Plp2rt Msrb3 Creb3l2 Rgs7bp Hs2st1 Akap12 Med12l Btbd3 Nr3c2 Zyg11a Tln2 Arhgef17 Jcad Vgll3 Nrip1 Dcun1d3 Ptch2 Abca8a Cdh19 Prex2 Gm15519 Glb1l2
Hpgd Nnat Grb14 Zfp503 St6galnac5 Plscr4 Sema3g Lrtm1 Lrp5 Gab1 Cmklr1 Sema5a Ctif Col8a1 Adarb1 Slc6a13 Adcyap1r1 Xdh Ednra Ttc8 Abhd15 Sulf2 Rnf150 Egflam Cobll1
Nbea Efs Abca5 Rbms3 Syne2 Lonrf1 Tlr4 Mturn Pdgfd Ret Ppp1r9a Pakap Lep Mxra8 Mst1r Sorbs1 Vegfd Mc2r C1qtnf9 Maf Dst Fmo2 Gm4294 Heph Erbb4
Kif13b Abca8b Amotl2 Syde2 Sfrp5 Jag1 Palm Olfml1 Arhgef28 Nfic Rtn4rl1 Tanc2 Celsr2 Atrnl1 Zfp449 Acvr1c Dmxl2 C1qtnf7 Cdk14 Rbfox2 Dock1 Ctcfl Kctd15 Irs1 Wdfy3
Plagl1 Asah2 Pkd2 Tcea1-ps1 Sucnr1 Rasgrf2 Tenm4 Ric3 Pde7b Chrna5 Abi3bp Adamts12 Auts2 Timp4 Per2 Tshz2 B3galnt1 Tns2 Sntb1 Pdzrn3 Hip1 Hmcn2 Col18a1 Pls3 Bcl6b
Bmp3 Zfhx4 Tmem179 Pcdhgc3 Lrp12 Adamtsl3 Ccl11 Hspa12a Ptprd Sybu Dmrt2 Klf9 Nes Trim16 Atp2b4 Kcns3 Cnksr2 Rnd3 Cacng7 Ctdsp2-ps Clstn1 Lmo7 Sash1 Per3 Ptprm
Aldh1a1 Thbs2 Zbtb20 Trabd2b Gm20547 Fat1 Slc5a3 Nr1d2 Slc2a13 D430019H16Rik Wwc2 Myom3 Limch1 Dlg5 Thbd Emp2 Plcb1 Zfp697 Arhgap21 Ankrd29 Zfp641 Papss2 Zfp185 Fzd4 Rassf8

Gene set: Inguinal Iwat Thca T007 GSE129573 2
Study: GSE129573
